Organism: Rattus norvegicus
Source: Enrichr library TG GATES 2020
Set type: genes differentially expressed in rat or human cells and tissues after a compound
Resource: https://toxico.nibiohn.go.jp/english/

Genes (75):
- Rcan1 (regulator of calcineurin 1)
- Rtp4 (receptor (chemosensory) transporter protein 4)
- Acaca (acetyl-CoA carboxylase alpha)
- Tubb6 (tubulin, beta 6 class V)
- Acly (ATP citrate lyase)
- LOC120102855 (uncharacterized LOC120102855)
- Fam117b (family with sequence similarity 117, member B)
- Mki67 (marker of proliferation Ki-67)
- Rrs1 (regulator of ribosome synthesis 1)
- Ube2c (ubiquitin-conjugating enzyme E2C)
- Mpped1 (metallophosphoesterase domain containing 1)
- Exosc3 (exosome component 3)
- Ttk (Ttk protein kinase)
- Mcm6 (minichromosome maintenance complex component 6)
- Tprn (taperin)
- Slc22a5 (solute carrier family 22 member 5)
- Klf15 (KLF transcription factor 15)
- Pspc1 (paraspeckle component 1)
- Acot4 (acyl-CoA thioesterase 4)
- Mid1ip1 (MID1 interacting protein 1)
- Slc38a9 (solute carrier family 38, member 9)
- Ptgfr (prostaglandin F receptor)
- Lmo7 (LIM domain 7)
- Tor3a (torsin family 3, member A)
- Ptprj (protein tyrosine phosphatase, receptor type, J)
- Pklr (pyruvate kinase L/R)
- Elovl2 (ELOVL fatty acid elongase 2)
- Lgals1 (galectin 1)
- Dbp (D-box binding PAR bZIP transcription factor)
- Fasn (fatty acid synthase)
- Poteml2 (POTE ankyrin domain family member M like 2)
- Rtn4 (reticulon 4)
- Nup210 (nucleoporin 210)
- Aldh1b1 (aldehyde dehydrogenase 1 family, member B1)
- Ugt2b34l1 (UDP glucuronosyltransferase 2 family, polypeptide B34 like 1)
- Cks2 (CDC28 protein kinase regulatory subunit 2)
- Gfra1 (GDNF family receptor alpha 1)
- Gpc3 (glypican 3)
- Olr59 (olfactory receptor 59)
- Tab3 (TGF-beta activated kinase 1 (MAP3K7) binding protein 3)
- Parpbp (PARP1 binding protein)
- Icam1 (intercellular adhesion molecule 1)
- Ccnb1 (cyclin B1)
- Plce1 (phospholipase C, epsilon 1)
- Slc22a8 (solute carrier family 22 member 8)
- Pde12 (phosphodiesterase 12)
- Hamp (hepcidin antimicrobial peptide)
- Rpa2 (replication protein A2)
- Ska1 (spindle and kinetochore associated complex subunit 1)
- Crem (cAMP responsive element modulator)
- Trib1 (tribbles pseudokinase 1)
- Esrrg (estrogen-related receptor gamma)
- Cimap1b (ciliary microtubule associated protein 1B)
- Aspm (assembly factor for spindle microtubules)
- Arhgap11a (Rho GTPase activating protein 11A)
- Lancl1 (LanC like glutathione S-transferase 1)
- GM4961
- Paqr9 (progestin and adipoQ receptor family member 9)
- Slc22a25 (solute carrier family 22, member 25)
- Prc1 (protein regulator of cytokinesis 1)
- Kif20b (kinesin family member 20B)
- Rprm (reprimo, TP53 dependent G2 arrest mediator homolog)
- Aurkb (aurora kinase B)
- Top2a (DNA topoisomerase II alpha)
- Pfkfb1 (6-phosphofructo-2-kinase/fructose-2,6-biphosphatase 1)
- Gpm6a (glycoprotein m6a)
- Knstrn (kinetochore-localized astrin/SPAG5 binding protein)
- Vegfb (vascular endothelial growth factor B)
- Aurka (aurora kinase A)
- Mt2 (metallothionein 2)
- Zfhx3 (zinc finger homeobox 3)
- Pttg1 (PTTG1 regulator of sister chromatid separation, securin)
- Syne2 (spectrin repeat containing nuclear envelope protein 2)
- Jam2 (junctional adhesion molecule 2)
- Nusap1 (nucleolar and spindle associated protein 1)

Gene list: 7d ENA
